K562 UNC1999 100NM 24H
Homo sapiens, Enrichr library Sciplex Drug Perturbation Signatures 2025

Set type: genes differentially expressed after treatment with a drug or compound
Resource: https://jaspar.elixir.no/

Up-regulated or higher (499):
ABI1, ACER3, ACSL3, ACTG1, ACTN4, ACTR2, ACVR1, ADAM10, ADCY7, AFTPH, AGR2, AHI1, AKAP1, AKR1C2, ALDH1A2, ALDH1L2, ALDOC, AMBRA1, AMN1, ANK3, ANKRD36C, ANP32A, ANXA7, APLP2, ARFGEF1,
ARHGAP24, ARHGAP42, ARHGAP6, ARHGEF2, ARID1A, ARL15, ARPP19, ASH1L, ATF5, ATF6, ATF7IP2, ATG4C, ATG7, ATP2A3, ATP5F1B, ATP5MC1, ATP8B2, ATRX, ATXN2L, AUP1, AZIN2, BABAM2, BAZ1B, BAZ2A, BAZ2B,
BCAS3, BCAT1, BCAT2, BCL2L13, BCL7C, BDP1, BMPR1A, BRCA1, BRCA2, BRD8, BSG, BTBD7, CABIN1, CALR, CANX, CAP1, CAPRIN1, CAPZB, CARS1, CAVIN1, CC2D1A, CCAR1, CCDC6, CCNY, CCT2,
CCT4, CCT7, CCZ1B, CDC42, CDC42BPB, CDC7, CDK12, CDK13, CDK17, CDK5RAP2, CDK6, CDKAL1, CELSR2, CENPF, CENPI, CEP350, CEP57, CEP57L1, CHD4, CHD8, CHD9, CHKA, CHLSN, CLASP1, CLINT1,
CLIP1, CLYBL, CMC4, CNKSR3, CNTNAP2, COG8, COPG2, CORO1C, COX5B, COX8A, CPEB4, CPED1, CPT2, CRADD, CREB1, CTPS2, CTTN, CYBRD1, CYRIB, DAPK1, DARS1, DCAF1, DCAF10, DCAF17, DCP1A,
DCP2, DDX39B, DGKH, DGLUCY, DHX30, DLG1, DNAJC16, DNAJC6, DNMBP, DNMT1, DOCK7, DOCK8, DROSHA, DSCAM, ECD, EEA1, EEF1A1, EEF2K, EFCAB14, EHBP1, EIF3I, EIF5AL1, ELF2, ELK4, ELP2,
EMC7, EML4, EP400, EPB41, ERBIN, ERC1, ESCO1, ESRRB, EXPH5, EYA3, EZH2, FAM178B, FAM234A, FASN, FBXL17, FBXL4, FBXO11, FBXO42, FCHSD2, FDFT1, FDPS, FKBP5, FNDC3B, FRYL, FTL,
FUBP1, FUS, FXYD5, GALK2, GALNT10, GAPDH, GATAD2B, GLCCI1, GNA12, GNPDA1, GOLM2, GPC5, GPCPD1, GPHRA, GSK3B, GSTCD, GTF2H3, GTF3C2, H3-3B, HBG1, HBG2, HDLBP, HERC1, HERC4, HEXB,
HIF1A, HIP1, HIPK2, HLCS, HLTF, HMGCS1, HNRNPA1, HS2ST1, HSP90AB1, HSPA8, ICMT, IFNAR2, INSIG1, INTS10, INTS7, INVS, IP6K1, IQGAP2, IRF2BPL, ITGA5, ITGAV, ITPR1, JAK2, JARID2, KAT6A,
KDM2B, KIAA0232, KIF20B, KNL1, KRT8, KYNU, LAPTM5, LARP4B, LCLAT1, LDHA, LIMS1, LNPEP, LOC112694756, LONP1, LOXL2, LRP5, LSM7, LSR, LY6E, LYN, MACROH2A1, MAP1B, MAP2K1, MAP2K5, MAP3K4,
MAP4K3, MAP7, MAPKAPK2, MARCHF7, MAST4, MBD4, MBNL1, MBOAT7, MCF2L2, MCL1, MCM4, MED13L, MED27, MEF2C, MFSD12, MGAT5, MKI67, MOB1B, MORC3, MRPS18B, MTDH, MUSK, MVD, MYADM, MYH9,
MZF1, NBAS, NBPF1, NCAM2, NCAPG, NCOA1, NDC1, NDUFB9, NDUFS6, NEBL, NETO2, NFAT5, NFATC3, NFE2L2, NFIA, NIBAN1, NLRP1, NMU, NOL10, NR3C1, NSD2, NSD3, NUCB1, OAZ1, OCIAD1,
ORC6, P4HA1, PACSIN2, PARD3B, PBRM1, PBX3, PCDHB16, PCSK6, PDE7A, PDE8A, PDIA4, PDPK1, PDS5B, PDSS2, PEX14, PFKFB4, PGK1, PGRMC2, PHF3, PHGDH, PHYKPL, PICALM, PIEZO1, PIGB, PIK3CB,
PITPNM2, PKM, PLAGL1, PLEC, PLEKHA5, PLEKHM2, PMEPA1, POTEF, PPIL2, PPM1E, PPP2R5A, PPP4R2, PRKCB, PRKCSH, PRR11, PRRC2B, PSMB2, PSMD1, PSMD8, PTBP3, PTGES3, PTMS, PTP4A3, PTPRB, PURB,
QKI, R3HDM2, RAB3GAP1, RAB3GAP2, RABGAP1L, RANBP1, RBIS, RBM33, RBM39, RBM6, RBMX, RCOR1, RHOBTB3, RLF, RNF145, RNF214, ROCK1, RPAP2, RPL13A, RPL15, RPL4, RPL5, RPL7A, RPL8, RPLP1,
RPS11, RPS19, RPS2, RPS25, RPS29, RPS5, RPS6KC1, RREB1, RSF1, RTN3, RUNX1, SATB2, SCAF8, SCAMP1, SCD, SDCCAG8, SEL1L3, SEPTIN6, SERP1, SERPINH1, SESN2, SETX, SFXN5, SH3GL1, SIRAL2,
SKA2, SLC12A9, SLC25A37, SLC2A1, SLC35B4, SLC38A10, SLC39A6, SLMAP, SMARCC1, SMARCC2, SMC6, SNAP29, SNX9, SORBS1, SPATS2L, SPCS3, SPG11, SPIRE1, SPPL2A, SQLE, SRP68, SS18, ST3GAL2, ST6GAL1, ST7L,
STAU2, STIM1, STK4, STRN, SUCLG2, SUMO2, SUZ12, SYNJ2, TAF11, TAGLN2, TARBP1, TBC1D22A, TBL1X, TCF20, TCF7L2, TENM1, TGOLN2, THADA, THOC1, TMBIM6, TMEM131L, TMEM158, TMEM59, TNPO3, TNRC6C,
TPI1, TRAP1, TRAPPC3, TRIM5, TTC28, TUBB, TUG1, TXNL4A, TXNL4B, UBA1, UBAP2, UBB, UBE2E1, UBE2E3, UBE3C, UBL4A, UBR4, UBTF, UQCRH, USP32, USP34, USP7, VAPA, VARS1, VASP,
VIM, VPS13B, VTI1A, WASL, WDFY1, WNK1, WNT5B, WT1, XPO4, XPOT, XPR1, YEATS2, YES1, YIF1B, YWHAB, ZBTB20, ZDHHC17, ZDHHC20, ZMIZ1, ZNF445, ZNF638, ZNF800, ZNRF3, ZSWIM5

Down-regulated or lower (500):
AAK1, ABCA7, ABCB8, ABCC5, ABCF1, ABL1, ABL2, ABO, ACACA, ACBD6, ACIN1, ACSS2, ADAMTS14, ADGRB3, ADGRE2, AFF1, AFF4, AHCTF1, AHDC1, AIG1, AKIRIN1, ANAPC5, ANKRD17, ANKRD27, ANKRD28,
ANKS1A, ANO10, ANP32B, AP2B1, ARAP1, ARFGEF2, ARID2, ARID3A, ARIH1, ASAP1, ASPM, ATP2B4, ATP2C1, ATP6V0A1, ATP6V1E1, ATXN7L1, B4GALT5, BAIAP2L1, BAZ1A, BBX, BCAP29, BCAP31, BCL2L1, BHLHE40, BLTP1,
BMP2K, BNIP3L, BPTF, BSDC1, BTF3L4, BZW2, CA8, CALU, CAPN2, CASK, CASS4, CBFA2T3, CCDC47, CCDC57, CCM2, CCNL2, CCT3, CD2AP, CDC42SE2, CDC45, CDK7, CEP83, CEP85, CEP85L, CERS6,
CLASP2, CLPTM1, CMBL, CMTR1, COA1, COG5, COP1, COPE, CORO2A, CPSF6, CR1L, CRKL, CSMD1, CSNK1A1, CTBP2, CTNNA1, CUX1, CXXC5, CYTH3, DDI2, DDX42, DENND1A, DENND4A, DGCR2, DHCR24,
DIDO1, DIP2B, DMD, DMXL2, DNAAF5, DNAJC1, DNAJC2, DNAJC5, DNAJC7, DNASE1, DNM2, DOCK9, DPH6, DPP8, DTNBP1, DYNC1H1, DYRK1A, ECPAS, EFR3A, EIF2AK1, EIF2B3, EIF2S1, EIF3E, EIF4E, EIF5B,
ELOVL5, ELOVL6, ELP3, EPB41L2, EPN2, EPRS1, EPS15L1, ERCC8, ERI1, ERP44, ESRRA, ETF1, ETFA, EVL, EWSR1, EXOSC1, FAF1, FAM133B, FAM222B, FARS2, FBXO17, FBXO28, FBXO34, FBXW11, FBXW7,
FHIT, FLNA, FN1, FNBP4, FOXJ3, FOXN2, FRS2, FUBP3, FXN, GAB2, GABPB1, GABRG3, GALNT5, GALNTL6, GART, GDNF, GFOD1, GK5, GLYR1, GMDS, GNGT1, GOLGA2, GPATCH2L, GPBP1, GPHN,
GRB2, GRIN2D, GSE1, GTF2H1, H2AZ2, HDAC8, HDHD3, HELB, HERC2, HIRA, HNRNPR, HNRNPU, HOMER1, HS3ST3A1, HSF1, HUWE1, HYOU1, IDE, IGF2BP2, IGF2BP3, IGF2R, IPO7, IST1, ITCH, ITFG1,
IWS1, KANSL1, KATNIP, KCTD11, KDM2A, KDM3B, KIAA1328, KIDINS220, KIF11, KIF14, KIF2A, KLHDC10, KLHL23, KMT2C, KRI1, KRT19, LAPTM4B, LARP1, LARP4, LCOR, LMNA, LRBA, LRCH3, LRPPRC, LRRC61,
LRSAM1, LTBP1, LTBP4, LUZP1, MACO1, MACROD1, MAP2K7, MAP3K3, MAP4, MAP4K4, MAP4K5, MAPK1, MAPK6, MAPKAP1, MARK3, MBOAT2, MBTD1, MCPH1, MCU, MEAF6, MED12, MED15, MEIS2, METAP1, METTL15,
MIB1, MITF, MKLN1, MLXIP, MPV17, MRRF, MSI2, MTCH2, MTCL2, MTFR1, MTMR14, MYB, N4BP2L2, NAP1L1, NCALD, NCAPG2, NDUFS1, NEDD4L, NEK1, NIPBL, NKTR, NLK, NOP58, NPRL3, NRDC,
NUMB, NUP107, NUP210, NVL, ORC3, OSBPL6, OSBPL9, OTUD7B, PABPC1, PAICS, PANK3, PDCD6IP, PDIA3, PDXDC1, PHC3, PHTF1, PI4KA, PIAS1, PIP5K1B, PITRM1, PKN2, PLCL1, PLEKHB2, POLG2, POLK,
POLR2A, POM121C, PPM1D, PPP2R2A, PPP2R5E, PRAME, PRDX1, PRDX5, PRELID2, PRKAR1B, PRKAR2A, PRKCA, PRKDC, PRPF40A, PRR16, PRRC2C, PSEN1, PSMA5, PSMD5, PTGES2, PTK2, PTK2B, PTP4A2, PTPN7, PTPRC,
PTPRR, PUM3, PUS7, QPRT, R3HDM1, RAB10, RAB11FIP1, RABL6, RACK1, RALA, RAPGEF2, RB1CC1, RBL1, RBM41, RBPJ, RC3H1, RC3H2, RCOR3, RELN, RERE, REV3L, RFC2, RFWD3, RFX2, RFX3,
RHAG, RIPK1, RIPOR3, RNASE12, RNF157, RNF19A, RNF24, ROCK2, RORA, RPL10A, RPL12, RPL22, RPL28, RPLP2, RPTOR, RTN4, RYBP, SACM1L, SBNO1, SCAF4, SCAI, SCAMP3, SCN9A, SEMA4B, SETD2,
SFTPA2, SH2B3, SIK3, SINHCAF, SIPA1L1, SIPA1L3, SLA2, SLC16A1, SLC19A1, SLC20A2, SLC25A21, SLC2A3, SLC38A6, SLC39A11, SLC6A6, SLC6A8, SMARCA4, SMCHD1, SMG1, SMG6, SMIM44, SMYD3, SNX5, SORT1, SOX6,
SPIDR, SPTBN1, SRPK2, SRRM1, SRSF10, SRSF4, SSH2, STAU1, STIP1, STON2, SUPT3H, SUSD6, SZRD1, TAC4, TAF1, TAF1D, TAOK3, TAPBP, TARS1, TBCE, TBL1XR1, TCF3, TERF2IP, TFCP2, TFPI,
TFR2, TGFBR3, TLK1, TM9SF3, TMED3, TMEM131, TMEM135, TMEM181, TMEM184B, TMEM41B, TMEM50B, TMEM63A, TNKS, TPCN1, TPT1, TPX2, TRAPPC9, TRIM27, TRIM33, TRIM37, TRIP12, TRNAU1AP, TSC22D2, TTLL10, TUT4,
UBAC2, UBE2K, UBE2L3, UBE2O, UBE4B, UBR5, UCK2, UGGT2, USO1, USP15, USP24, USP25, UTP18, VCL, VEZT, VGLL4, VPS13D, VWA8, VWDE, WAC, WDPCP, WDR12, WDR26, WRN, WSB1,
WWOX, WWP2, XPO5, XRN1, XYLB, YARS1, YTHDF3, YWHAE, YWHAQ, YY1, ZDHHC3, ZEB2, ZFAND3, ZFC3H1, ZFPM2, ZNF107, ZNF431, ZNF518A, ZNF609, ZNF621, ZNF644, ZNF789, ZNF804A, ZNF804B, ZRANB2
